# RECQL4

Organism: Homo sapiens
Source: Harmonizome dataset CM4AI KOLF21J CRISPRi Gene Perturbation Atlas
Set type: gene perturbation
Association: gene-gene perturbation associations by differential expression of gene A following perturbation of gene B
Measurement: gene expression by RNA-seq

RecQ protein-like 4. The protein encoded by this gene is a DNA helicase that belongs to the RecQ helicase family. DNA helicases unwind double-stranded DNA into single-stranded DNAs and may modulate chromosome segregation. This gene is predominantly expressed in thymus and testis. Mutations in this gene are associated with Rothmund-Thomson, RAPADILINO and Baller-Gerold syndromes. [provided by RefSeq, Jan 2010] (NCBI Entrez Gene Database, 9401)

Increased expression (231):
KCNIP3, MAGIX, TMEM204, PIWIL1, TTLL9, MAP1LC3C, SLC35D3, ALB, SIRPB2, CHRDL2, AIFM3, ADH1A, SFXN3, C11orf87, NT5C1A, OCM, GOLGA8N, ERVV-2, H2AC1, CPHXL2, C20orf144, SLC25A47, LOC124902436, UCP3, TCHH,
SLC35G5, SCGB3A1, SLC6A7, CEMP1, SPOCK2, HBA2, NTRK1, HABP2, SIX2, SIX1, FAM187B, H3C3, RASL10A, RAB44, NHERF4, PAX7, TRIM73, REN, GFI1, TRPV3, TRPV5, GUCY2D, OR1L6, MS4A15, ADAD2,
TMEM236, FAM90A1, CD300A, DMRTC1B, SULT1A4, FAM240C, SSTR5, SCPPPQ1, TNFSF10, GYPB, FAM240B, TMPRSS7, ASB9, FCMR, CFC1, GPR37L1, LY6K, DEPP1, TBX10, TBC1D3F, TAF9B, PKD2L1, RAB6D, ANGPTL8, STYXL2,
PHF24, YIPF7, SPEM1, SPRR2F, WDR97, ZNF705D, ARL14EPL, MEIOSIN, CLDN5, TUBA3D, ARMH2, GGT6, PRB2, KLHL33, NKX2-4, LRIT3, ZIC4, ZNF575, LEKR1, DLK2, WNT9B, TIMD4, LYLDT1, APOBEC4, ZAN,
SLC45A2, CFAP276, CHRM4, CDC20B, CTAGE15, UBQLNL, S100A12, ADORA3, AQP4, CLRN2, RNASE11, UGT2B17, LCNL1, SEMG1, MT1M, GH1, ERP27, CLPS, DES, IL13RA2, KRT3, GAL3ST2, LRRC46, HKDC1, APOC4,
CEP192, PRSS38, SDR42E2, IBSP, CTRB1, RGS4, MOS, MOBP, MMS19, LAMB4, TPTE2, ARL13A, GABRR2, COX6A2, RANBP3L, SLC22A24, ZCCHC18, ITGAM, LRRC15, HK3, ITGB6, FAM151A, NFE2, ACY3, RTP4,
HRG, NWD2, SPAG8, PADI6, STAP1, PRTN3, LHX1, LEP, GALNT5, SPINT4, RNASE6, GAD1, ETV2, GPNMB, XCR1, NKPD1, ZNF534, NPR3, ATP6V0D2, DIO3, NNMT, HMX1, SLC39A12, GRM8, CPSF3,
GPR87, SYTL3, TBX6, PROKR2, CPNE7, BRMS1, SLC1A1, PIF1, TMCO1, RNF4, DNAJC8, CPS1, ZBTB21, TEX264, SLC22A16, HILPDA, CTC1, TMEM168, MKRN1, KLHL10, GOLGA4, CYB5R3, C1orf50, CEP83, MED1,
GAL, FAM32A, CPD, ASCC3, SETD5, CRMP1, TRIM46, FOXO4, LGR5, FSD2, PRDX3, APOBEC3B, NNAT, EML4, KIF26B, BCL2L11, CISD1, ZNF275, BBS4, HDHD2, ZXDB, SLC66A1, SAT2, COL27A1, PSMD4,
PLCG2, TUBB4B, KCNQ3, DEXI, WDR11, CATSPER2

Decreased expression (123):
ZIC1, IQCJ, SRSF5, PDZK1, FRMPD1, VSIG1, TMEM82, MUC20, TEX9, TWIST1, IL12A, ST18, POMGNT2, POTEJ, NUTM2G, KCNE1, HTR6, HPCAL4, IZUMO3, CYP2E1, GJA5, LRRC55, MTTP, HHEX, IZUMO4,
C19orf38, HAS1, PCDH8, RPL3L, DCAF12L2, NFIX, NLRC3, IRGM, TTC9B, ERICH6B, SCNN1B, ADAM2, BTNL9, SV2B, ADGRD1, NPIPB15, RASA4, RPS21-DT, XKR7, WFDC10B, ISG20, ALKBH2, TMEM67, DAZL, NEO1,
IFI27, NME5, FAM3A, DNAJC17, GLUD1, PAFAH1B2, SMG5, CTSO, ZNF394, ANKFN1, CNGA4, MEIOC, MTNAP1, SLC7A8, MAGOH, TPRG1, SLF2, DPYSL2, TBC1D2B, SALL4, TMEM272, NHSL1, EEF1AKMT4, NIBAN2, ADAMTS18,
EIF4EBP2, APOC1, CBFB, RREB1, SMIM7, RPUSD1, CLDN3, FCSK, BIK, ERV3-1-ZNF117, OST4, KHSRP, DICER1, PARP1, AK7, ABCF2, IFI27L2, B9D2, SMIM19, NKTR, ZNF589, POLD2, SAMD4B, ZFR, BICC1,
FAM199X, MMAB, MAGED1, SEC62, FNBP1L, SFRP4, PRPH2, SPDYE16, S1PR1, KLK8, IL15RA, DNAJA2, SLC1A5, MTMR10, ARK2C, NME2, NLK, KDM4A, NECTIN2, TAC1, KCTD6, PAH, NAGS
